Organism: Homo sapiens
Source: Harmonizome dataset CMAP Signatures of Differentially Expressed Genes for Small Molecules
Set type: small molecule perturbation
Association: gene-small molecule associations by differential expression of gene following small molecule perturbation
Measurement: gene expression by microarray

Increased expression (98):
- ADGRG1 (adhesion G protein-coupled receptor G1)
- ARHGDIA (Rho GDP dissociation inhibitor alpha)
- ARHGEF9 (Cdc42 guanine nucleotide exchange factor 9)
- ARNT (aryl hydrocarbon receptor nuclear translocator)
- ARVCF (ARVCF delta catenin family member)
- AXIN1 (axin 1)
- AZGP1 (alpha-2-glycoprotein 1, zinc-binding)
- BICD2 (BICD cargo adaptor 2)
- BRD2 (bromodomain containing 2)
- BTBD2 (BTB domain containing 2)
- CALM3 (calmodulin 3)
- CALR (calreticulin)
- CALU (calumenin)
- CDK10 (cyclin dependent kinase 10)
- COBL (cordon-bleu WH2 repeat protein)
- CPTP (ceramide-1-phosphate transfer protein)
- DAXX (death domain associated protein)
- DHPS (deoxyhypusine synthase)
- DHX57 (DExH-box helicase 57)
- DST (dystonin)
- E2F1 (E2F transcription factor 1)
- EFNB3 (ephrin B3)
- EHD1 (EH domain containing 1)
- FAHD2A (fumarylacetoacetate hydrolase domain containing 2A)
- FAM86C1P (family with sequence similarity 86 member C1, pseudogene)
- FOXRED2 (FAD dependent oxidoreductase domain containing 2)
- GADD45A (growth arrest and DNA damage inducible alpha)
- GATAD1 (GATA zinc finger domain containing 1)
- GDF11 (growth differentiation factor 11)
- GJB3 (gap junction protein beta 3)
- GLYR1 (glyoxylate reductase 1 homolog)
- GMIP (GEM interacting protein)
- GRINA (glutamate ionotropic receptor NMDA type subunit associated protein 1)
- HMGA1 (high mobility group AT-hook 1)
- IGF2R (insulin like growth factor 2 receptor)
- IL22 (interleukin 22)
- KCTD13 (potassium channel tetramerization domain containing 13)
- KDM4B (lysine demethylase 4B)
- KREMEN2 (kringle containing transmembrane protein 2)
- LDLR (low density lipoprotein receptor)
- LMF2 (lipase maturation factor 2)
- MARK2 (microtubule affinity regulating kinase 2)
- MED15 (mediator complex subunit 15)
- MLXIPL (MLX interacting protein like)
- MPPE1 (metallophosphoesterase 1)
- MYL10 (myosin light chain 10)
- MYL6 (myosin light chain 6)
- MYO6 (myosin VI)
- NBEAL2 (neurobeachin like 2)
- NFATC4 (nuclear factor of activated T cells 4)
- NIPAL2 (NIPA like domain containing 2)
- NIPBL (NIPBL cohesin loading factor)
- NUDT4 (nudix hydrolase 4)
- PADI1 (peptidyl arginine deiminase 1)
- PBX1 (PBX homeobox 1)
- PCSK7 (proprotein convertase subtilisin/kexin type 7)
- PCTP (phosphatidylcholine transfer protein)
- PHKA2 (phosphorylase kinase regulatory subunit alpha 2)
- PIK3R3 (phosphoinositide-3-kinase regulatory subunit 3)
- PILRB (paired immunoglobin like type 2 receptor beta)
- PLEKHG3 (pleckstrin homology and RhoGEF domain containing G3)
- PRDM4 (PR/SET domain 4)
- PRMT7 (protein arginine methyltransferase 7)
- PRRC2A (proline rich coiled-coil 2A)
- PRRG3 (proline rich and Gla domain 3)
- PXN (paxillin)
- RAB3IL1 (RAB3A interacting protein like 1)
- RAD54L (RAD54 like)
- RARA (retinoic acid receptor alpha)
- RPUSD2 (RNA pseudouridine synthase domain containing 2)
- RUNX1 (RUNX family transcription factor 1)
- SBF1 (SET binding factor 1)
- SBNO2 (strawberry notch homolog 2)
- SETD1A (SET domain containing 1A, histone lysine methyltransferase)
- SFTPC (surfactant protein C)
- SH3BP2 (SH3 domain binding protein 2)
- SIDT2 (SID1 transmembrane family member 2)
- SMAD3 (SMAD family member 3)
- SMG7 (SMG7 nonsense mediated mRNA decay factor)
- SMPD2 (sphingomyelin phosphodiesterase 2)
- SPN (sialophorin)
- SPTLC2 (serine palmitoyltransferase long chain base subunit 2)
- SSX2IP (SSX family member 2 interacting protein)
- SUPT6H (SPT6 homolog, histone chaperone and transcription elongation factor)
- TMCC1 (transmembrane and coiled-coil domain family 1)
- TRAF2 (TNF receptor associated factor 2)
- TRAPPC12 (trafficking protein particle complex subunit 12)
- TTLL4 (tubulin tyrosine ligase like 4)
- UTY (ubiquitously transcribed tetratricopeptide repeat containing, Y-linked)
- VAV2 (vav guanine nucleotide exchange factor 2)
- VRK3 (VRK serine/threonine kinase 3)
- ZBED1 (zinc finger BED-type containing 1)
- ZFP36 (ZFP36 zinc finger CCCH-type)
- ZFP36L1 (ZFP36 like 1 zinc finger CCCH-type)
- ZKSCAN4 (zinc finger with KRAB and SCAN domains 4)
- ZNF43 (zinc finger protein 43)
- ZNF580 (zinc finger protein 580)
- ZNF710 (zinc finger protein 710)

Decreased expression (98):
ACADM ACADS ACBD4 ACKR5 ADCYAP1 AQP8 ATF3 ATP8B1 BBOF1 BCL10 BRIX1 CA9 CAMK1 CAV3 CD27 CDK3 CER1 CGREF1 CH25H CHKB CIDEB CKMT2 CLDN10 CTNNA3 CYLC2
DGCR11 DHDDS DISC1 DYSF ECHDC2 ENOX1 EPX FGF4 FLJ11710 GABRB2 GDF10 GP9 GPR35 H4C5 HAND1 HTR6 IGKV1D-13 INA INCENP INSL4 KIAA1549L KIR2DL5A KIR3DS1 KLHL1 KLHL28
KLHL3 LINC00574 MAST3 MFGE8 NHLRC2 NKAIN1 NRSN2 ORC1 PARM1 PIGZ PLEK2 PNOC PRAME PRDM5 PRKG2 PSMB10 PTTG3P PVRIG RASIP1 RCVRN RGP1 RHOH RNF141 ROPN1B RPS17P5
RRP1 S100A1 SLC66A1 SLC6A13 SLIRP SNRPF SSTR4 STXBP5L TARBP1 TASL TEX15 TFAP4 TINAGL1 TMA7 TMEM268 TMPRSS5 TMSB15B WDR18 WNT16 ZBED2 ZNF562 ZNF606 ZNHIT2

Set: quercetin-283
